Organism: Homo sapiens
Source: Enrichr library LINCS L1000 Chem Pert
Set type: genes differentially expressed after treatment with a drug or compound
Resource: https://clue.io/

Up-regulated or higher (26):
ACTL7A, ATP8B2, CHD3, DSP, DUSP7, ELK4, EVA1B, FEV, GNAI3, GNL3L, GP2, GYG2, HCG4B, HEBP1, JAG1, KLHL21, MARS1, PXN, TRAF5, TSPAN3, WNT7A, WSB2, ZSCAN12, ZSCAN16, ZYX,
ZZEF1

Down-regulated or lower (70):
ACO2 AGL ALPK1 APRT ARID1A ATG12 ATP2A3 ATP2B1 ATXN10 BEX4 C6orf62 CAD CAST CCDC92 CCND3 CD58 CDC14A CEP135 COL4A3 CTRB2 CTTN DDX27 DHRS2 DIDO1 DKFZP434A062
DNAJC6 DR1 DRD1 EPHA3 ETF1 FCGR2C GSTZ1 GUF1 H4C4 HLA-DRA HNRNPA3 HUS1 ID4 IL22RA1 ITCH KIAA0894 KRT4 LHCGR LILRB3 LPCAT4 MAP4K5 NPHP4 NPM1 NRP1 PIGF
PPFIBP2 PPIA PRNP PTGDR PTPRC RAI14 RASA1 RBCK1 TALDO1 TANC2 TCF12 TCF3 TMEM230 TOX4 XIST XK ZNF813 ZNF816 ZNF83 ZNF862

Gene set: CPC016 A549 24H-seneciphylline-10.0
